LNPEP
Homo sapiens, Enrichr library LINCS L1000 CRISPR KO Consensus Sigs

Set type: genes differentially expressed after knockdown, knockout, mutation or overexpression of the named gene
Resource: https://maayanlab.cloud/sigcom-lincs/#/Download

Up-regulated or higher (246):
AACS AAMDC ABAT ABCA7 ABCC4 ABHD2 ACAT2 ACSL1 ACSL3 ACSM3 ADCY1 AGO3 AGRN AKAP8L ALCAM ALOX5 AMDHD2 AMIGO2 AMOTL2 APOD AQP3 ASAH1 ASNS ASPN ATG2A
ATP2A3 ATP5F1E BASP1 BSCL2 C5AR1 CA12 CADM1 CAPN1 CCL5 CD70 CDK2AP1 CDKN1A CFB CIT CKB CLDN3 COBL COCH COL11A1 COL16A1 COL5A2 COL6A2 COL9A2 CRISPLD2 CST1
CTBS CTSK CYFIP2 DBN1 DDAH1 DEFB1 DEGS1 DENND5A DGCR2 DLC1 DNAJB2 DNAJC12 DNAJC6 DUSP7 ECM1 ELF4 ENC1 ESF1 FAP FARP1 FASN FKBP11 FOLR1 FTH1 FXR2
GAREM1 GDF15 GNA11 GNAS GOLIM4 GREM1 GRINA HIP1R HMGCS1 HMOX1 HS2ST1 HSPA1A HTRA1 INHBA INPPL1 IRF7 IRS2 ISG15 JCHAIN JMJD6 JUP KEAP1 KIF13B KIF5B KLF10
KLHDC10 KLHL21 KLK11 KRAS KRT14 KRT16 KRT17 KRT7 LAMP1 LBH LEF1 LIMK2 LIMS1 LRFN4 LRRC15 LYPD1 MAD1L1 MAGEA3 MAGEA6 MAGED1 MARCKSL1 MAZ MED13L MGLL MICAL1
MICAL2 MLPH MMP1 MMP11 MMP16 MMP7 MOK MPRIP MSLN MT1X MXRA5 MXRA7 NCALD NCOR2 NDRG3 NEU1 NKX3-1 NMU NPC1 NPY1R NSMF NVL NXN OPLAH OSBPL2
OSBPL8 OXTR PAEP PARP12 PDE10A PDGFC PDPK1 PDZK1IP1 PEG10 PGGHG PICALM PIEZO1 PIP PLAAT3 PLD3 PLEKHB1 PLEKHB2 PLXNC1 PNMA8A POU2AF1 PPP3CA PRAME PRKCI PRKCZ PROM1
PRSS21 PRSS8 PTK2 PXDC1 QPCT QPRT RANBP6 RAPGEF2 RBBP8 RBM47 RCAN1 RNF19B RPS6KC1 RRS1 RTN3 SC5D SCG5 SCGB2A2 SCN3A SCNN1A SCUBE2 SERPINA1 SERPINB2 SERPINI1 SIDT2
SLC16A6 SLC20A1 SLC24A3 SLC38A1 SLC39A8 SLC3A2 SLC43A3 SLC7A8 SMAD7 SNX10 SOCS1 SPATA20 SPINT1 STAT1 STK26 STXBP2 SYNGR3 TAP1 TAX1BP3 TBC1D8 TCN1 TFPI2 TGFA THY1 TIPARP
TJP2 TM4SF1 TM7SF2 TM9SF3 TMPRSS3 TNS3 TPSAB1 TPSB2 TRPM4 TUFT1 TXLNA TYMS UCP2 VCAN VTCN1 WDR7 WT1 WWC1 YBX3 ZDHHC11 ZSWIM8

Down-regulated or lower (247):
ABCA8, ABCG2, ABLIM1, ACKR3, ACOX2, ACP1, ACTB, ADAM28, ADAT1, ADGRE1, ADH1B, ADIRF, ADORA2B, AKR1B10, ALDH1A2, ALPL, ANG, ANXA10, AOX1, AP1S1, APOC2, ARHGDIB, ARPC5, ASS1, ATAD2,
ATG5, ATP1A2, AURKB, BCL11A, BMP4, BMX, BTNL8, C7, CA14, CA9, CALCRL, CALD1, CAPZB, CARMIL1, CASP1, CASQ2, CAV1, CCNA2, CD48, CD69, CDC42, CDC6, CDCA3, CES1, CFI,
CHEK2, CHGB, CHI3L1, CLCA4, CLDND1, CLU, COL21A1, COMMD10, CRABP1, CTSS, CUBN, CXCL12, CYP17A1, CYP2C18, CYP3A5, DAZAP2, DCUN1D4, DDOST, DDR2, DEPP1, DHRS3, DKK1, DKK2, DMD, DNMT3A,
DZIP1, EFEMP1, EIF2S3, EIF3K, EIF5, EML4, ENPP2, ERAP2, EREG, ETS1, EXOC5, F2RL1, FABP7, FBL, FBLN5, FBN1, FCGBP, FGF2, FGF7, FHL1, FIS1, FMO2, FXYD1, FXYD6, FZD6,
GALNT12, GATC, GATM, GLCE, GNA13, GPC3, GPX2, HACD3, HBB, HILPDA, HNMT, HPGD, HSPB6, ID2, IGFBP2, IGFBP6, IKBKE, IL33, INSM1, ITM2A, JAM2, KCTD20, KRT13, KRT20, KRT81,
LGALS4, LITAF, LRRN3, LTA4H, LTBP2, LYVE1, LYZ, MAB21L2, MAT2B, MATN2, MDFIC, MFAP4, MGP, MKNK1, MMP12, MPO, MPZ, MTUS1, MYBPC1, MYH11, MYOT, MYOZ2, NANOG, NES, NFASC,
NMB, NPM1, NQO2, NRN1, NTS, NUDT9, OGN, OLFM1, OLFM4, OPHN1, ORM1, OSMR, OXA1L, PAMR1, PAPSS2, PDAP1, PDE4B, PGAM1, PGK1, PIAS1, PLA2G2A, PLAC8, PLP1, PLSCR4, PPP1R3C,
PRDX2, PRELP, PRKD3, PRPH, PRRX1, PSAT1, PSMC3, PTGDS, PTGER4, PTGIS, PTPRZ1, RAB23, RAD51AP1, RAD54B, RARRES1, RBBP4, RBM39, RBMS3, RGS5, RHOA, RNFT1, RPL10, RPL26, RPL35, S100A9,
SCD5, SDC2, SELENOT, SELENOW, SEPHS1, SERPINA3, SERPINB1, SERPINB9, SERPIND1, SET, SFRP1, SLIT2, SMARCA1, SNCAIP, SPARCL1, SPRR3, SPRY2, SPTBN1, SRGN, SRSF1, SRSF5, SSPN, SSR2, STAC, STAR,
STAT3, STOM, STON1, TACC1, TAGLN2, TCF21, TGFBR2, TIA1, TIMM22, TMEM230, TMEM38B, TNC, TPM2, TRAM1, TRMT2B, TTN, UGT2B28, UQCRC2, WWTR1, YIPF5, ZDHHC6, ZHX2
